CPC006 CL34 6H-BRD-K43620258-80.0
Homo sapiens, Enrichr library LINCS L1000 Chem Pert

Set type: genes differentially expressed after treatment with a drug or compound
Resource: https://clue.io/

Up-regulated or higher (115):
- ABCA1 (ATP binding cassette subfamily A member 1)
- ABCC1 (ATP binding cassette subfamily C member 1 (ABCC1 blood group))
- ACO1 (aconitase 1)
- ACO2 (aconitase 2)
- ACSBG1 (acyl-CoA synthetase bubblegum family member 1)
- ACTG1 (actin gamma 1)
- ADAM17 (ADAM metallopeptidase domain 17)
- ADH5 (alcohol dehydrogenase 5 (class III), chi polypeptide)
- AKAP13 (A-kinase anchoring protein 13)
- AMDHD2 (amidohydrolase domain containing 2)
- AMIGO2 (adhesion molecule with Ig like domain 2)
- ANKRD12 (ankyrin repeat domain 12)
- APEH (acylaminoacyl-peptide hydrolase)
- APMAP (adipocyte plasma membrane associated protein)
- ARHGAP25 (Rho GTPase activating protein 25)
- ARID1A (AT-rich interaction domain 1A)
- ASRGL1 (asparaginase and isoaspartyl peptidase 1)
- ATAD2 (ATPase family AAA domain containing 2)
- ATF4 (activating transcription factor 4)
- ATP2A3 (ATPase sarcoplasmic/endoplasmic reticulum Ca2+ transporting 3)
- ATP6V0C (ATPase H+ transporting V0 subunit c)
- BLOC1S1 (biogenesis of lysosomal organelles complex 1 subunit 1)
- BNC2 (basonuclin zinc finger protein 2)
- BORA (BORA aurora kinase A activator)
- C2CD5 (C2 calcium dependent domain containing 5)
- C5 (complement C5)
- C6orf62 (chromosome 6 open reading frame 62)
- CAPN10 (calpain 10)
- CASKIN2 (CASK interacting protein 2)
- CCDC91 (coiled-coil domain containing 91)
- CCL25 (C-C motif chemokine ligand 25)
- CCNC (cyclin C)
- CD24 (CD24 molecule)
- CD244 (CD244 molecule)
- CD33 (CD33 molecule)
- CD44 (CD44 molecule (IN blood group))
- CD53 (CD53 molecule)
- CD55 (CD55 molecule (Cromer blood group))
- CD81 (CD81 molecule)
- CD8B (CD8 subunit beta)
- CD93 (CD93 molecule)
- CDC14B (cell division cycle 14B)
- CDHR1 (cadherin related family member 1)
- CEBPD (CCAAT enhancer binding protein delta)
- CENPN (centromere protein N)
- CLN3 (CLN3 lysosomal/endosomal transmembrane protein, battenin)
- CMPK1 (cytidine/uridine monophosphate kinase 1)
- CNOT3 (CCR4-NOT transcription complex subunit 3)
- CNOT8 (CCR4-NOT transcription complex subunit 8)
- COPZ1 (coat protein complex I subunit zeta 1)
- CPNE3 (copine 3)
- CPNE6 (copine 6)
- CRB1 (crumbs cell polarity complex component 1)
- CREM (cAMP responsive element modulator)
- CWC25 (CWC25 spliceosome associated protein)
- CXCR5 (C-X-C motif chemokine receptor 5)
- CYP2W1 (cytochrome P450 family 2 subfamily W member 1)
- CYP51A1 (cytochrome P450 family 51 subfamily A member 1)
- DCAF10 (DDB1 and CUL4 associated factor 10)
- DCAF11 (DDB1 and CUL4 associated factor 11)
- DLEC1 (DLEC1 cilia and flagella associated protein)
- DNASE2 (deoxyribonuclease 2, lysosomal)
- EHD3 (EH domain containing 3)
- ENPP1 (ectonucleotide pyrophosphatase/phosphodiesterase 1)
- EP300 (EP300 lysine acetyltransferase)
- EPB41L1 (erythrocyte membrane protein band 4.1 like 1)
- EPOR (erythropoietin receptor)
- ERGIC3 (ERGIC and golgi 3)
- ERLIN1 (ER lipid raft associated 1)
- ETF1 (eukaryotic translation termination factor 1)
- FBXL12 (F-box and leucine rich repeat protein 12)
- FGF14 (fibroblast growth factor 14)
- FUBP1 (far upstream element binding protein 1)
- H2BC8 (H2B clustered histone 8)
- HESX1 (HESX homeobox 1)
- HLA-DRA (major histocompatibility complex, class II, DR alpha)
- IFI44L (interferon induced protein 44 like)
- KCND3 (potassium voltage-gated channel subfamily D member 3)
- MAP2K2 (mitogen-activated protein kinase kinase 2)
- METTL4 (methyltransferase 4, N6-adenosine)
- MNAT1 (MNAT1 component of CDK activating kinase)
- MTCL1 (microtubule crosslinking factor 1)
- MVB12B (multivesicular body subunit 12B)
- NAV2 (neuron navigator 2)
- NOC2L (NOC2 like nucleolar associated transcriptional repressor)
- NPAS2 (neuronal PAS domain protein 2)
- NRSN2 (neurensin 2)
- NRTN (neurturin)
- NUP62 (nucleoporin 62)
- PMS2P3 (PMS1 homolog 2, mismatch repair system component pseudogene 3)
- PPFIBP2 (PPFIB scaffold protein 2)
- RBM15B (RNA binding motif protein 15B)
- RPAP1 (RNA polymerase II associated protein 1)
- RRN3 (RNA polymerase I transcription factor RRN3)
- SLC27A3 (solute carrier family 27 member 3)
- SNCA (synuclein alpha)
- STUB1 (STIP1 homology and U-box containing protein 1)
- STX1A (syntaxin 1A)
- STXBP2 (syntaxin binding protein 2)
- TAF6 (TATA-box binding protein associated factor 6)
- TCERG1 (transcription elongation regulator 1)
- TMEM230 (transmembrane protein 230)
- TMEM267 (transmembrane protein 267)
- TRIM13 (tripartite motif containing 13)
- TRPM3 (transient receptor potential cation channel subfamily M member 3)
- UBQLN2 (ubiquilin 2)
- WFDC8 (WAP four-disulfide core domain 8)
- WWC2 (WW and C2 domain containing 2)
- XPNPEP1 (X-prolyl aminopeptidase 1)
- ZNF783 (zinc finger protein 783)
- ZNF787 (zinc finger protein 787)
- ZNF79 (zinc finger protein 79)
- ZNHIT2 (zinc finger HIT-type containing 2)
- ZNHIT3 (zinc finger HIT-type containing 3)
- ZNHIT6 (zinc finger HIT-type containing 6)

Down-regulated or lower (55):
ADRA1A ALOX5 AP3S2 ARID4B ARL6IP4 B4GALT7 BBS4 BDH2 BLM BZW1 CD320 CENPC CMA1 COLGALT2 CREBL2 CSF2 CTSD CYP4F11 DTNA DYRK1B EDA2R EED EIF4ENIF1 EML3 FEZ2
GALR2 GINS3 GP6 GPD2 GPR153 GYG2 HAVCR1 HMGCS1 HOXD10 IGF1R ITCH MPZL1 MRPL19 NKAPD1 NPEPL1 NPR1 NREP PELO PIK3R3 PKLR RECK REEP4 RPA1 RREB1 TGM1
VPS26C YIF1B ZNF586 ZNF83 ZNF862
